Set: FGFR3 KD human GSE41035 sample 1018
Species: Homo sapiens
Database: Enrichr library Gene Perturbations from GEO
Study: GSE41035
Set type: genes differentially expressed after knockdown, knockout, mutation or overexpression of the named gene
Resource: http://www.ncbi.nlm.nih.gov/geo/

Up-regulated or higher (293):
MRPS28, TOB1-AS1, GJB6, CRYZ, FJX1, COMTD1, PIGW, MEIS3P1, PPFIA4, PYCR3, RBM11, TMEM231, PIWIL1, ATAD3A, RUNDC3B, CA9, CSRP2, ACOX2, AVEN, ADISSP, NME1, APOO, UCHL3, LOC100507315, GAFA3,
TFF1, CHCHD4, LINC01003, MMP12, SHISA2, CPPED1, ZNF593, SRM, IFI27, ZBBX, REN, PAN3-AS1, SLC25A32, EPHA7, C10orf95-AS1, SLC1A6, PRR7, CHCHD10, ABHD13, ARHGEF3, KCNK5, SRA1, BOP1, SLC14A1, ZFP69,
LOC284950, CHUK, SNHG9, ANKRD22, DEPDC4, KCND2, CNN3, SLIRP, BEND2, KLRC3, ACLY, NID1, LOC728613, HMGCR, QPRT, LOC728819, MRPL19, SLC25A43, FAR2, INSIG1, TRPM2, CYB5A, MRPS17, POFUT4, HDX,
LIPG, S100A9, HMGCS1, SLC27A2, LOC729887, EIF2B3, MAP10, TCEAL8, DHRS11, FEZ1, WT1, B9D1, SUPT3H, C1QBP, P2RX5, NDUFA3, FIS1, RGS2, FMC1, SQLE, ELOVL6, GSAP, DEPDC7, CFAP263, UCN,
RPP40, ZNG1F, SDR16C5, TOX3, ACSS2, PIERCE2, MSMO1, DAPL1, ADGRF5, EN2, LOC643072, PODXL2, INHBA, MICOS13, CTSC, DEPDC1-AS1, ISOC2, TM7SF2, S100A8, ARSG, PLAAT3, IPO5, ANKRD6, TMEM139, ACAT2,
SPINK4, FGFBP1, LOC100505983, LOC100505759, S100A4, SCD, FRK, SOX21, C1RL, SLC25A1, DNAAF4, PIP4P2, RRP15, SAMD13, FABP4, CLCA2, PDK1, ALDOC, DCP1B, SGK1, ARRDC4, ACTR3C, LOC100506935, ZNF750, NDUFS6,
LGALS1, NR1H3, LRP8, COXFA4L3, EVI2B, SLC18B1, STARD4, HEATR3, PTX3, ME1, FDFT1, ASB9, MAMDC2, GSTA1, GNAS-AS1, PFAS, RYR1, CDH5, AIFM1, POF1B, CTPS1, TMA16, C2orf76, SOX9, MPC1,
VCF2, SUGCT, CPLX1, EPDR1, LYSMD2, DNAJC10, ANXA10, MSMB, SPTSSB, PUS7, GJA1, FH, ZNF792, PDCD2L, ALDH3B2, NSDHL, TSEN15, TCERG1L, PCDHB2, CYP51A1, KRT20, GPAT3, PCAT6, BLNK, CCDC138,
TMEM170B, CA2, FOSL1, YBX1P2, CHST7, TENT5C, PLA2G4A, PSEN2, DMBT1, EPHX4, MCRIP2, FREM3, ANTKMT, HEPACAM2, TNFSF9, KRT14, DHCR7, PAM, LOC100996579, NDN, COX7B, SLC25A21, LSS, SLC19A2, IMPDH1,
APOBEC3G, LAD1, CXCL11, ZNF852, OR7E14P, HCLS1, HOMER1, LPP-AS2, SLC43A2, CTHRC1, HTR7, BAALC, CXorf38, CHAC2, GYG1, GPR63, MYRFL, UFSP2, G6PD, ODC1, BLVRA, PKIA, LGR5, KBTBD3, BDH2,
ACADSB, TOMM40L, ABHD14A, RABEPK, PSMC4, PROCR, PCBD1, IDI1, INAFM2, REEP6, SPRY2, LOC100288781, LOC729680, RWDD4, NT5E, IQGAP2, SPAG1, ATP5MC1, IGFBPL1, EPYC, QNG1, ABCG2, FFAR4, GMDS, SEC11C,
ART3, CEP83, GMFG, SCFD2, NDUFAF4, CXCR2, CALB1, LACTB, RRP36, ARHGEF6, MVD, ERCC2, SLC2A6, SDF2L1, LOC100131053, HIBCH, MMP1, PCSK9

Down-regulated or lower (307):
A2M-AS1 AADAC ACKR4 ADM AFAP1L2 AGAP10P AGAP11 AGAP4 AHSA2P ALCAM ALPG ALPP AMOT ANKRD36B ANLN ANXA3 APCDD1 ARHGAP11A ARL17B ARNT2 ASB16-AS1 ASF1B ASPM ATAD2 ATP2B4
BCAS1 BPGM BPIFB1 BRCA1 BRCA2 BRIP1 BST2 BUB1B C19orf18 CAV1 CAVIN1 CCDC144BP CCDC148 CCL20 CCN2 CCND1 CCNE2 CD24 CDC42EP3 CDC7 CDCA5 CDCA7 CDCA7L CDT1 CENATAC
CENPH CENPK CENPU CFAP276 CFH CKAP2L CLDN8 CLEC2B CLIC3 COL4A4 COPG2IT1 COX20 CPVL CYBRD1 CYP2F1 CYP3A5 CYP4B1 CYS1 CYTOR DAB2 DAPK1-IT1 DAPK2 DDX11 DDX17 DHRS2
DKK1 DONSON DSCAML1 DTL DUSP9 E2F8 EDN1 EFEMP1 ERCC6L ERFE ERP27 ESPL1 EXO1 F3 F5 FANCI FGF13 FLJ38717 FLRT3 FOXM1 FOXO6 FOXQ1 GABRE GABRP GAS1
GATC GINS1 GLRX GOLGA6L5P GOLGA8B GPNMB GTF2IRD2B GUSBP15 GUSBP3 H2AC6 H2BC12L HEG1 HJURP HLX HMCN1 HNRNPU HPGD IFI44L IGDCC4 IGF2 IGFBP6 IGLL1 IRF9 ITGBL1 KCNK2
KIF11 KIF15 KIF18B KIF20A KIF23 KIF28P KLF3-AS1 KNTC1 KRT25 LAMA5 LAMB3 LBH LINC00342 LINC00525 LINC01355 LOC100128868 LOC100131541 LOC100131564 LOC100131860 LOC100134445 LOC100190986 LOC100271832 LOC100272216 LOC100288152 LOC100289775
LOC100506076 LOC100506395 LOC100507153 LOC100509533 LOC100509961 LOC101927204 LOC339862 LOC727820 LOC728061 LRRC37A LRRC55 LRRN1 LY6S-AS1 LY96 MAB21L3 MAN1A1 MAP2 MATN2 MCM2 MCM4 MED18 MEGF6 MEIS1 MELK MET
MGAM MIR181A2HG MIR646HG MIRLET7D MIS18BP1 MKI67 MNS1 MOB3B MPPED2 MT-CO1 MT-ND2 MTUS2 MUC15 MUC16 MUC20 MYL9 MYO1B NASP NBPF10 NBPF20 NCAPD2 NCAPG NCAPG2 NDC80 NEAT1
NEIL3 NEURL1B NFKBIA NFKBIZ NMNAT2 NPIPB3 NPIPB5 NR3C1 NUAK1 NUSAP1 OLFML2A OLR1 OPTN OVOS2P OXTR PALM PALM3 PALMD PCDHB5 PCDHGA4 PCK1 PCLAF PDGFD PDZK1 PFKFB3
PILRB PLAU PLGLB1 PLK2 PLPP3 PLSCR4 PMS2P9 POGLUT3 POLE POLQ POLR2J2 POTEM PP14571 PRC1 PRIM1 PROC PRSS23 PTGES RAB11FIP1 RAB36 RAD51AP1 RHOBTB3 RHPN2 RND3 ROBO1
RRM2 RSRP1 RTKN2 SASH1 SELENOW SEMA3C SEMA6D SERPINB2 SLC1A3 SLC31A2 SLC39A2 SLITRK6 SORBS2 SOS1-IT1 SPAG5 SPC25 SPOCK1 ST3GAL1 SUSD5 TBC1D3H TCF7L1 TGFB1I1 THSD7A TIMP2 TIMP3
TK1 TLR1 TMPO-AS1 TMSB15A TMSB15B TMT1A TNFAIP2 TNFSF15 TOP2A TOP6BL TPX2 TRIM22 TRIM78P TRMT2B TSPAN8 TUBB TUBB6 TYMS UBE2C UHRF1 UPK1A USP31 ZBED2 ZDHHC8BP ZNF137P
ZNF185 ZNF367 ZNF431 ZNF610 ZNF767P ZNF83 ZWINT
